# CPC001 HA1E 24H-tws119-10.0

Organism: Homo sapiens
Source: Enrichr library LINCS L1000 Chem Pert
Set type: genes differentially expressed after treatment with a drug or compound
Resource: https://clue.io/

Up-regulated or higher (120):
AAK1, ACD, ADAP1, ADGRA2, ANKRD12, AP2B1, ARHGEF12, BCAR3, BRD3OS, BTF3P11, C2CD2L, CASKIN2, CAST, CCND2, CD81, CDH3, CEP104, CHAC1, COPS7B, COPS8, COX7A2, COX7B, CXCR4, CYTH1, DCAF11,
DDB1, DDX27, DPF2, DTL, DUSP3, DYNC1LI2, EHBP1, EI24, ELOVL6, ENDOU, EP300, EPHX2, FBXO9, FOXM1, FZD9, HMGN5, HUNK, IER3, IGHMBP2, IL12A, IL16, INTS9, IPPK, ITGA2B, ITGB1BP1,
ITIH4, KAT8, KAZALD1, KCND3, KCNQ2, KDM5B, KLHL26, KLHL27, L1CAM, LAMP2, LILRA2, LILRB3, LMO4, LOC145678, LZTS1, MAB21L1, MAPK1IP1L, MARS1, MEAK7, MLEC, MLNR, MPZL1, MSX1, MYCBP2, NCR1,
NFKBIB, NPAS1, NPTN, NR0B1, NR0B2, NR4A3, NRSN2, NRTN, PIP4K2A, PLA2G2E, PLPBP, POLR2I, PPP1R13L, PRAF2, PRAMEF11, PRKX, PRPH, PTMA, RAD50, RBKS, RELB, RPAIN, SCCPDH, SNX11, SULT1E1,
SYNRG, TAF1A, TAPBPL, TBC1D1, TBC1D15, TBX2, TCF12, TCTA, TG, TJAP1, TXNRD1, UBR7, WFDC8, WSB1, YME1L1, YRDC, ZNF451, ZNF468, ZNF492, ZWILCH

Down-regulated or lower (133):
ACSBG1, ACTL8, ADAMTS2, ADCY2, ADCY3, AFM, AGK, AICDA, AKT1, ALG6, AMDHD2, AMZ2, ANGEL2, ANGPT2, ANXA11, AP1M2, AP3D1, APBB2, APC, APC2, APOBR, AQP1, ARF1, ARHGAP25, ARHGAP28,
ARHGAP35, ARHGEF16, ARHGEF2, ARL4C, ARMC9, ASIC2, ATN1, ATP11A, ATP1A1, ATP2A3, ATP2C1, ATP4A, ATXN3, ATXN7L1, BCLAF1, BCR, BGN, BIRC7, BLNK, BLOC1S1, BNC1, BOP1, BRD4, BTD, C11orf71,
C2, C9, CA12, CACNB1, CARMIL1, CCDC59, CCL5, CD47, CDKN2D, CENPS, CEP135, CEP72, CEP83, CEP85, CHD7, CHI3L1, CHRDL1, CHRNG, CLEC4M, COPZ2, CPS1, CROCC, CSNK1G1, CYLD, DDR1,
DEPDC5, DSG2, DST, EDN2, EHHADH, EHMT1, EIF3M, EPB41L2, F11R, FBP2, GAA, GAB2, GCAT, GGA1, GJB5, GLP2R, GNB5, GP2, GRN, GULP1, GYG2, H4C4, HADHB, HAGH, HCG4,
HCN2, HEBP1, HESX1, HLA-DMA, JPT2, NAXD, NFATC4, NOSIP, NOTCH1, PIN1, PLK1, POLR1HASP, PRCP, PTPN1, PXN, RBM15B, REX1BD, RRP8, SH3BP5, SLC5A6, SMAD3, SMNDC1, SOX11, STIMATE, TBC1D9B,
THAP11, TMEM255A, TWF2, YJU2, ZBTB35, ZNF839, ZNF862, ZPBP
